Organism: Mus musculus
Source: Enrichr library HDSigDB Mouse 2021
Set type: gene signatures collected for Huntington's disease research
Resource: https://www.hdinhd.org/

Genes (195):
Acyp1, Aff4, Anapc11, Anapc13, Anxa2, Atox1, Aurkaip1, Avpi1, Banf1, Bloc1s1, Bola2, Bud31, C1qbp, Ccdc12, Cdc26, Cdk2ap2, Chtop, Ciao2b, Cisd1, Clpp, Coa3, Commd2, Cops9, Cox14, Cox7a2,
Cox7a2l, Crip1, Cstb, Cuedc2, Cystm1, Dbi, Ddhd2, Ddt, Dnajc15, Dpcd, Dpm3, Dynll1, Eci3, Edf1, Eif3k, Elob, Elof1, Endog, Etnk1, Fbxl15, Fdx1, Fmc1, Fxn, Fxyd1, Glmp,
Gng3, Grhpr, Gria2, Guk1, Hcfc1r1, Higd2a, Hint2, Homer1, Hras, Id3, Isca2, Krtcap2, Lamtor2, Lamtor4, Lgals1, Lsm3, Lsm4, Lxn, Mdk, Mea1, Med28, Meg3, Mgst3, Micos10, Micos13,
Mien1, Mrpl14, Mrpl28, Mrpl4, Mrpl41, Mrpl52, Mrpl53, Mrpl54, Mrpl57, Mrpl58, Mrps11, Mrps15, Mrps16, Mrps17, Mrps21, Mrps24, Mrps28, Myl12b, Naa38, Ndufa1, Ndufa11, Ndufa13, Ndufa3, Ndufa5, Ndufa7,
Ndufa8, Ndufb10, Ndufb11b, Ndufb2, Ndufb6, Ndufb7, Ndufb8, Ndufc1, Ndufs3, Ndufv3, Nedd8, Nhp2, Nme3, Nop10, Norad, Npc2, Nudt16l1, Park7, Pcbd2, Pdpn, Peg3, Phpt1, Polr2f, Polr2g, Polr2j,
Ppa1, Ppdpf, Pqbp1, Prdx1, Prdx2, Prkar1a, Psma7, Psmb10, Psmb3, Rab33a, Ramp1, Rex1bd, Rnaseh2c, Romo1, Rpl28, Rpl34, Rpl37a, Rplp0, Rplp1rt, Rpp21, Rps27l, Rps3, S100a1, S100a11, S100a13,
S100a6, Sdhb, Sdhd, Sec61b, Selenok, Sem1, Serf2, Sf3b5, Smdt1, Snrnp25, Snrpd2, Snrpg, Sparcl1, Ss18l2, Ssna1, Stoml2, Surf1, Taf10, Tagln3, Taldo1, Timm10, Timm10b, Timm13, Timm8b, Tmem208,
Tmem223, Tmsb10, Tomm5, Trappc1, Trappc2l, Ubl3, Ubl5, Ufc1, Uqcc2, Uqcc3, Uqcr10, Uqcr11, Uqcrh, Uqcrq, Use1, Vamp8, Vegfd, Vps28, Yif1a, Znhit1

Gene list: Mitochondrion-specific Gene Module M4 From Mouse Brain PMID20616000
Study: PMID:20616000
